Gene set: A549 BMS-911543 100NM 72H
Species: Homo sapiens
Database: Enrichr library Sciplex Drug Perturbation Signatures 2025
Set type: genes differentially expressed after treatment with a drug or compound
Resource: https://jaspar.elixir.no/

Up-regulated or higher (500):
ABCC3, ABI2, ACOX1, ADGRV1, AGFG1, AGR2, AHI1, AK4, AKAP12, AKAP13, AKIRIN1, ALCAM, ALDH3A2, ANK3, ANKH, ANKIB1, ANKMY1, ANKRD28, ANXA13, AP3B1, APP, ARF4, ARHGAP21, ARHGAP26, ARHGAP42,
ARHGEF28, ARID2, ARIH1, ARL5B, ARPC2, ASAP2, ATG13, ATM, ATXN7, AUTS2, AVL9, AVPI1, B4GALT4, BASP1, BBS9, BCAR3, BCAS1, BCAS3, BICRAL, BLTP1, BLTP2, BMERB1, BMPR1A, BMPR1B, BTBD7,
BTRC, C1D, C2CD5, C5, CACNA1D, CAMK2D, CATSPERB, CDK13, CDR2L, CEACAM1, CELSR1, CEP126, CERS4, CERS6, CERT1, CFAP44, CFDP1, CFH, CHGB, CLASRP, CLIP2, CMC1, CNIH1, CNKSR2, CNTN1,
CNTNAP3, CNTNAP3B, COL4A5, CORO1C, CP, CPEB4, CPLANE1, CPM, CPT1A, CSDE1, CSGALNACT1, CSNK1A1, CSPP1, CSTPP1, CTBP2, CUEDC1, CUX1, CYP20A1, CYP24A1, CYP3A5, CYTH3, DCAF6, DCTN4, DDIT3, DECR1,
DENND11, DENND4C, DENND5A, DIAPH1, DIAPH2, DIS3L, DNAAF9, DNAH5, DNAJC7, DOCK5, DOP1A, DRC8, DSCAML1, DSPP, DUSP4, DUSP5, DYNC2I1, EDARADD, EDN1, EEF2, EGLN1, EHBP1, EIF2AK3, EIF4E2, EIF4G3,
ELF3, EML4, ENSA, EPS8, ERC1, ERC2, ERMP1, ERN1, ERO1B, ERRFI1, ETF1, ETHE1, ETNK1, EVA1C, EXOC4, EXOC6, EXT1, EZR, FA2H, FAF2, FAM107B, FAM13A, FAM177A1, FAM227A, FANCL,
FAR1, FARP2, FBXL17, FBXO16, FBXW7, FCGBP, FERMT2, FGA, FGB, FILIP1, FN1, FNDC3B, FOSL1, G3BP1, GALNT10, GAREM1, GARNL3, GBE1, GDNF, GEN1, GGT1, GLDC, GLG1, GORASP2, GPC6,
GPCPD1, GPR107, GPRC5A, GRAMD1A, HDAC8, HERC2, HILPDA, HIP1, HMGCS1, HOOK3, IBTK, ICE2, IFT81, IGF1R, IGF2BP3, IGFBP3, IGSF1, IGSF11, IL13RA1, IL18, IMMP2L, INAVA, INSR, INTS6, INVS,
IQCJ-SCHIP1, IREB2, IRS2, ITGAV, ITPR2, JADE1, JARID2, KDM4C, KDM5B, KDM6A, KHDC4, KIAA0319, KIF13B, KIFC3, KLF12, KLF13, KLF3, KMT2C, KMT5B, KPNA1, LARGE1, LARP4, LDLRAD4, LGALS3BP, LGR4,
LGSN, LIMCH1, LIPH, LMCD1, LPGAT1, LRMDA, LRSAM1, MACROD1, MACROD2, MAGI2, MAML3, MAP1B, MAP2K4, MAP3K20, MAPKAP1, MARCHF7, MCU, MDM2, MDN1, MEF2D, METTL2A, MFHAS1, MGLL, MIA2, MINDY2,
MKRN1, MLPH, MLXIP, MON2, MPZ, MSH3, MSI2, MTA3, MUC13, MUC5AC, MUC5B, MYADM, MYO1D, MYO1E, MYO9A, NBEA, NBEAL1, NCOA2, NCOA3, NCOA5, NCOA6, NDEL1, NDFIP2, NEB, NEDD9,
NF1, NFAT5, NOL10, NOL3, NOP53, NR1D2, NR4A1, NR4A2, NR4A3, NRDE2, NRG1, NT5C3A, NUFIP2, NUMB, OFD1, OPHN1, OSBPL1A, OSBPL8, OSBPL9, P3H2, PABPC1, PACS1, PALLD, PAPPA, PAPSS2,
PATJ, PCMTD1, PDE10A, PDE1C, PDE7A, PDIA3, PDSS2, PDXDC1, PDXK, PER2, PGK1, PHLPP1, PI4KA, PIAS1, PIBF1, PIK3CB, PIKFYVE, PLA2G4A, PLAUR, PLD5, PLEKHA6, PLOD2, PLPP3, PNN, POC1B,
PON2, PPIL2, PPP1R21, PPP2CB, PPP2R5E, PPP3CC, PPP4R3A, PRKD3, PRKRA, PRP4K, PRPF3, PSEN1, PSME4, PTGS2, PTK2, PTPN18, PTPRA, PTPRK, PTPRM, PUM1, QRICH1, RAB1A, RAB8B, RABL3, RAD23B,
RALGPS2, RARRES1, RARS2, RBM39, RBM47, RBMS2, RETREG3, REV3L, RFX3, RHOBTB1, RHOF, RHPN2, RICTOR, RIN2, RIOK3, RLF, RMND5A, RNF168, RNF19A, RORA, RPH3AL, RPL15, RPL36A, RPRD2, RPS6KA3,
RRBP1, SAP30BP, SBF2, SCAMP5, SDCCAG8, SEC63, SERGEF, SERPINB1, SESTD1, SGPL1, SH3PXD2A, SHANK2, SIL1, SIRT2, SKAP2, SLC16A3, SLC23A1, SLC2A13, SLC31A1, SLC35B4, SLC35F3, SLC38A2, SLC41A2, SLC7A11, SMARCA1,
SMARCC1, SMG6, SMIM14, SMYD3, SND1, SOCS4, SOS1, SOX4, SPATS2, SPICE1, SRFBP1, SRGAP1, SRSF11, ST3GAL1, ST3GAL3, ST6GAL2, ST8SIA4, STAT3, STRN4, STX8, STXBP5, SVIL, SYAP1, TAF1D, TANK,
TAOK3, TBC1D8, TBK1, TFPI, THSD4, THSD7A, TIPARP, TJP1, TM7SF3, TM9SF3, TMEM117, TMEM181, TMEM260, TMEM263, TMEM41B, TMEM65, TMOD3, TMTC2, TNFAIP8, TNFRSF10B, TNFSF15, TNKS2, TNRC6B, TPCN1, TPM1,
TPM4, TRAP1, TRIP12, TSC1, TSC22D2, TTC19, TTC28, TTC3, TTC39C, TTC6, TTL, TTLL6, TUBGCP5, TULP3, TYW5, UBE2D2, UBE2E2, UBE2H, UBE2R2, UBTD2, UEVLD, UGGT1, UGP2, UPF3B, USP36,
USP47, UTRN, VCAN, VGLL4, VKORC1L1, VMP1, VPS54, WAPL, WDR44, YAP1, YBX3, YME1L1, YPEL2, YWHAZ, ZBTB20, ZMIZ1, ZMYND8, ZNF207, ZNF254, ZNF592, ZNF609, ZNF644, ZNF654, ZNF704, ZSWIM5

Down-regulated or lower (500):
AARS1, AATF, ABCC2, ABCC4, ABL2, ABTB2, ABTB3, ACACA, ACIN1, ACTG1, ACTN4, ADAM10, ADGRA3, AFF1, AFG2A, AGAP1, AHCYL1, AHNAK2, AKAP10, AKR1B1, AKR1B10, AKR1C1, AKR1C2, AKR1C3, ALDH1A1,
ALDH3A1, ANAPC5, ANKRD11, ANLN, ANO6, ANTXR1, ANXA1, ANXA2, AOPEP, AP1S3, AP2S1, AP3D1, AQR, ARHGAP11B, ARHGAP35, ARHGDIA, ARMH3, ASAP1, ASPH, ASPM, ASXL1, ATAD2, ATAD5, ATP1B1, ATP2B1,
ATP6V0A1, AURKB, B4GALT5, BAZ1A, BAZ1B, BCAT2, BICC1, BICD1, BICDL1, BRAF, BRCA1, BRCA2, BRI3BP, BRIP1, BSG, BTBD1, CACNA2D1, CADM1, CALM1, CALR, CAPRIN1, CAVIN1, CBX5, CCND1, CD164,
CD44, CD63, CDC123, CDCA2, CDK12, CDK6, CDKAL1, CENPF, CENPP, CHLSN, CKAP5, CLASP2, CLIP1, CLN6, CLPTM1, CLTC, CLU, CMIP, CMSS1, CNKSR3, CNOT1, COL5A2, COMMD10, COX8A, CPLX2,
CSNK2A2, CTDSPL2, CYBA, DAPK1, DARS1, DDX46, DENND1A, DHDDS, DIAPH3, DIP2B, DLG1, DNAJC5, DNM1L, DNMBP, DOCK1, DOCK10, DOCK3, DPY19L1, DSG2, DST, DYM, DYNC1H1, DZIP1, ECHDC1, ECT2,
EIF2AK2, EIF3A, EIF4G1, EIF5AL1, EIF5B, EMC10, EMP2, ENO1, EP300, EPB41L1, EPRS1, ERP29, EZH2, FADS2, FAF1, FAM20B, FANCA, FANCD2, FANCI, FBXO42, FGD6, FGFR1, FLNA, FLNB, FOXK1,
FOXK2, FOXN2, FTH1, FTL, FUS, GAPDH, GATAD2A, GCLC, GCLM, GINS4, GLIS3, GNAQ, GOT2, GPAT3, GPATCH4, GPHN, GPX2, GRAMD1B, GRB2, GSK3B, GSR, GTF3C4, GXYLT1, H3-3B, HACD2,
HADHA, HCFC1, HEATR1, HERC1, HIF1A, HNRNPU, HP1BP3, HSP90AA1, HSP90B1, HSPA1A, HSPA5, HSPA8, HSPB1, HUWE1, IGFBP4, IMMP1L, INTS1, IPO11, ITSN1, ITSN2, JAK1, JMJD1C, KDELR1, KDM3B, KIAA0319L,
KIAA1958, KIF14, KIF20B, KIF4A, KLHL8, KMT2A, KMT2E, KNTC1, KPNB1, KRR1, KRT18, KRT7, KRT8, KRT81, KTN1, KYNU, LARP1, LARS2, LCLAT1, LDHA, LDHB, LDLR, LIMS1, LIN52, LMBR1,
LRBA, LRIF1, LRP6, LRRC58, LRRFIP1, LURAP1L, LYN, MAD1L1, MAGI3, MAP7, MARK3, MBNL1, MCM7, MED13L, MEGF9, MELK, MGAT5, MGME1, MGST1, MICU1, MKI67, MLEC, MORC4, MPG, MPHOSPH9,
MPRIP, MRPL13, MRPS11, MTFR1, MUSK, MYCBP2, MYH9, MYO18A, MYO19, MYO5A, MZT2B, NAA25, NAP1L4, NASP, NCAPD2, NCAPG, NCOA4, NCOR2, NDE1, NEBL, NEDD4, NEDD4L, NEK7, NETO2, NFATC2IP,
NFIB, NHSL1, NINL, NKAIN3, NOP56, NPAS2, NPEPPS, NQO1, NR6A1, NRCAM, NRIP1, NRP1, NSMCE2, NUCKS1, NUMA1, NUP160, NUP93, OAZ1, OPA3, P3H4, PA2G4, PAFAH1B1, PAICS, PAN3, PAPOLA,
PARN, PCBD1, PCDHB16, PCLAF, PCNA, PDE3A, PDE4B, PDE6D, PDE8A, PDIA6, PDLIM5, PDPR, PDZD8, PFN1, PHF20L1, PHGDH, PHIP, PIGU, PKM, PLEC, PM20D1, PNKP, POLK, POLR1A, POLR2L,
POTEF, PPM1G, PPP1R9A, PPP5C, PPP6R3, PRC1, PRDX1, PRDX5, PRKDC, PROCR, PRRC2B, PRRC2C, PSMA7, PTGR1, PTOV1, PTPRJ, PUM3, QKI, QSER1, RAB10, RAD51B, RARB, RASAL2, RB1, RBFOX3,
RBL1, RBM33, RBM5, RBMS1, RDX, REEP3, RESF1, RFWD3, RFX7, RNF43, ROCK2, RPAP2, RPL19, RPL23, RPL28, RPL35, RPL39, RPL4, RPL8, RPLP1, RPLP2, RPN2, RPS24, RPS29, RPS4X,
RPS6, RPS8, RPTOR, RRM1, RSL1D1, RSL24D1, RSPO3, RTN3, S100A4, S100A6, SCAF11, SCAI, SCARB1, SCD, SCMH1, SCN9A, SEC13, SENP6, SEPTIN9, SERBP1, SERINC3, SET, SETD5, SF3B1, SFMBT2,
SFXN5, SIK2, SIN3A, SLC12A2, SLC1A5, SLC25A12, SLC3A2, SLC4A7, SLC71A2, SLC7A5, SLCO3A1, SLIT3, SMURF1, SNRPB, SNX14, SPECC1, SPPL2A, SPTAN1, SPTBN1, SPTLC2, SQSTM1, SRRM2, SSH2, SSR2, ST3GAL2,
STIL, STIM1, STIP1, STRN3, SYNE2, TACC3, TAGLN2, TALDO1, TAOK1, TASOR2, TAX1BP1, TBC1D4, TBCD, TCF7L2, TENT2, TESC, TFAP2A, TFDP2, TGFBR3, TKT, TLK1, TMCC1, TMEM245, TMSB4X, TNPO1,
TNRC18, TOP2A, TOP2B, TOP3A, TOR1AIP2, TPI1, TPR, TRAF3, TRIM16, TRIM28, TRIO, TSPAN4, TTF2, TTLL10, TUBA1B, TUBB, TXN2, UBAP2, UBC, UBE2D3, UBE2I, UBL4A, UBTF, UBXN2A, UGDH,
USP34, USP37, VCL, VCP, VIM, VPS72, VPS8, VRK1, VSIG10, WDR62, WWTR1, XPO1, XPOT, XRCC5, ZCCHC8, ZDHHC21, ZFAND3, ZFC3H1, ZFHX3, ZFP64, ZFYVE16, ZKSCAN1, ZNF652, ZRANB3, ZSWIM6
